Expression In Retina Of 9 Wk R6/2 HD Mice GSE3634
Mus musculus, Enrichr library HDSigDB Mouse 2021

Study: GSE3634
Set type: gene signatures collected for Huntington's disease research
Resource: https://www.hdinhd.org/

Genes (100):
Abca1 Adipor1 Aldoc Alpk2 Ap2a2 Aqp1 Arr3 Atp6v1d Bub1b C1ql3 Cabp1 Cabp5 Cacna2d3 Calb2 Cartpt Cela2a Chrna3 Chrna6 Clpb Col5a2 Csdc2 Csf3 Csrp3 Cxcl14 Dbp
Dnajc15 Dpf3 Dppa4 Elovl2 Esrrb Fgf1 Fgf17 Fndc1 Gfap Glo1 Gnat2 Gpsm3 Grk1 Grtp1 Gucd1 Hunk Igfbp4 Kcnb1 Kcne2 Kcnip1 Kcnj14 Kpna2 Lpl Lynx1 Mef2c
Mgll Nes Ngfr Nxph1 Opn1mw Opn1sw Pax6 Pcp2 Pde6h Plpp2 Polg2 Polr3k Ppp2r5c Prima1 Pter Ptprk Rabgef1 Rasd2 Rdh12 Reep6 Rgs4 Rho Rnf123 Rom1 Rprm
Rtbdn Samd11 Serinc4 Sostdc1 Spag5 Ssbp4 Ssr4 Stac2 Stat3 Stk35 Syncrip Tap2 Tdrd7 Tfap2a Tmlhe Tnfsf12 Tnfsf13 Trdn Ttyh2 Uckl1 Vip Wdr75 Wnt10a Wwox Xiap
